# BC-15-EL49_0.1uM

Organism: Homo sapiens
Source: Harmonizome dataset NIBR DRUG-seq U2OS MoA Box Gene Expression Profiles
Set type: drug perturbation
Association: gene-drug perturbation associations by differential expression of gene following drug perturbation
Measurement: gene expression by RNA-seq

Dose=0.1uM, 3-(4-Morpholin-4-ylthieno[3,2-d]pyrimidin-2-yl)phenol, Phosphatidylinositol 3-Kinase beta (PI3Kbeta) Inhibitors;Phosphatidylinositol 3-Kinase alpha (PI3Kalpha) Inhibitors targeting PIK3C2B (Novartis, 9901372)

Increased expression (3):
RPL35, RPLP2, BLVRB

Decreased expression (2):
APPBP2, YBX3

Link: https://pubchem.ncbi.nlm.nih.gov/compound/9901372
